# BRD-K20755323_-666_MCF7_24.0_h_40.0_um

Organism: Homo sapiens
Source: Harmonizome dataset LINCS L1000 CMAP Signatures of Differentially Expressed Genes for Small Molecules
Set type: small molecule perturbation
Association: gene-small molecule associations by differential expression of gene following small molecule perturbation
Measurement: gene expression by L1000 assay

Increased expression (251):
MAFF G6PD SLC1A5 HSPA5 ZFPM2 PRUNE2 SQSTM1 HSP90B1 ZFAND5 TPP1 SLC3A2 PDIA4 GCLC RGCC SIK1 CALR STC1 TNFRSF21 SLC1A4 PIEZO1 TIPARP RAB38 MSN CRABP2 SDC1
SRGN SH3YL1 ALDH3A1 GFPT1 ACADVL PEG3 ZNF91 TES SHMT2 DUSP4 ID1 CTNND1 DDIT4 PLPP3 BTG2 TKT KYNU LPAR6 ADM RFNG NT5E FN1 P4HB WDR45 DUSP5
EXT1 ATF3 FABP4 ITGA4 TRIM16 TAX1BP1 SPON2 AQP3 KRT81 FRY BLVRB HSPA6 MPO TSKU DENND1B MAOA JUN NIBAN1 PLA2G4A NUPR1 CD44 WARS1 INAVA KLHL24 CD93
FCGBP NFIL3 COLEC12 CD55 IFRD1 CCNL1 CHAC1 AZGP1 LIMCH1 USP3 TMEM158 DDIT3 KRT6A ZNF12 GLRX ACVR1 THBD EFNA1 SARS1 KDM6A TIMP1 CTSL WFDC2 NDRG1 ANXA1
RAI14 SLC7A5 TACSTD2 EPHB4 ORC1 LY96 SLC6A8 GADD45A GARS1 PLIN2 UBE2L6 PDE4B AMOTL2 GTPBP2 TRIB3 CREB3L2 GRB10 NUCB2 LAMA3 ARL4C HES1 PHGDH A2M AMIGO2 CCND2
SHC1 NEBL SNAI2 PPP1R15A RRBP1 SLC12A8 GATAD1 CAMSAP2 PIR UPP1 RNASE1 CARS1 GSDME CAST YARS1 DHRS3 SLC7A11 AKR1C1 SLC39A8 PRNP ASPH KRT7 RND3 DCLK1 FNDC3B
HBP1 ABCB6 KDM3A HSPA13 LYN EDEM1 AKR1C3 NAMPT NFKBIA PLPP2 TGFA HYOU1 CD163 CYP4F11 IDH1 GCLM PLAU TRIM2 WIPI1 CDC34 FKBP11 SOX4 JAG1 GPC4 SPARCL1
SPART BTG1 NPC1 ARHGEF2 FTH1 LAMP3 ZBED2 ABLIM1 PCK2 FZD5 TRIB1 SLC33A1 ITGA3 OLFM4 LARP6 CBS DNAJB9 HBB PSAP FUT1 AKR1B10 OSER1 CYP1B1 PIK3CA 1060P11.3
ZNF274 EPHX1 CAPN2 LXN ST3GAL5 YBX3 CYTIP SEZ6L2 MPZL2 MXI1 CDKN1A TALDO1 GULP1 PRSS8 EPAS1 HBD GSTA1 LMO3 FCGR2B ASNS RAP1GAP NVL VEGFA SCNN1A MAP1B
GYPC GPR87 ABCC3 FRZB SAT1 IGFBP2 P3H2 CD40 AKR1C2 AHSP ME1 IER5 ISG20 CSGALNACT1 PAPSS2 RPS6KA2 PPIB ATF4 ZFP36 ZNF292 ARG2 XPOT ETS2 ARNT2 TXNRD1
ASS1

Decreased expression (171):
BAG3, ANGPT1, TRIP13, PTTG1, EIF4G1, ZWINT, GHR, TACC3, UBE2C, DCXR, SELENOW, NAT1, HOXC10, EMP2, NUSAP1, TYMS, KIF20A, HOXC6, BIRC5, CCNF, BLM, SUV39H1, UGCG, SYNCRIP, BCLAF1,
TFDP1, RFC2, DHRS2, H2AX, COMMD8, CDCA3, DCPH1, NCAPH, ARL6IP1, ASF1B, FABP5, UBR7, AKAP7, NPY, DNAJC9, PPIF, PSRC1, TMEM50A, TSPAN13, RRM2, CCND1, EFHD1, GPER1, POLA2, DKK1,
PCLAF, STRA13, PCMT1, PEX11A, DNAJA1, POLE2, RAD54B, SRSF2, IFIT1, RPA3, QPRT, ABCD3, DCK, FGFR4, PBK, ATAD2, TMPO, TK1, SRSF1, EFCAB11, SMC4, PIK3R1, GSTM3, CDC25A, TMEM14A,
MCM10, CAPZA2, TSPAN4, SNRNP25, FAR2, ATF5, CDK1, SKP1, RAB5C, SPDEF, DLGAP5, CHPT1, UBE2S, TUBB3, MAD2L1, CALM1, MCM3, UBE2N, PAICS, MYB, HIGD1A, PPIH, MYBL1, ELOVL2, CDKN3,
APOA2, MYCBP, SFPQ, LAGE3, CDCA8, MICB, CCNA2, ABAT, DTL, CYBA, POLR2L, CDC45, RGS4, CENPN, NDUFB3, ASCL1, PLK1, CENPA, SNRPD1, MRPL20, ASRGL1, EVL, JPT1, MUC1, MCAM,
AURKB, SLC25A14, HNRNPD, GGH, GINS2, MCM6, HSP90AA1, FANCI, PCNA, PRC1, HMMR, PTP4A2, TPX2, CKS2, TFAP2B, CDC42, KPNA2, VRK1, HACD3, EPB41L2, STMN1, TUBB4B, FEN1, DHFR, SKP2,
GCH1, FOLR1, ACOT7, DSCC1, CXCL12, LMNB1, CRIP1, PPP1CA, PHB1, MCM4, MPC2, ADD3, NR2F2, CCNE2, LSM3, SPC25, SRSF3, ICAM3, SUMO3, NHERF1, AURKA
